Organism: Homo sapiens
Source: Enrichr library LINCS L1000 Chem Pert
Set type: genes differentially expressed after treatment with a drug or compound
Resource: https://clue.io/

Up-regulated or higher (13):
- ASGR2 (asialoglycoprotein receptor 2)
- ADCK2 (aarF domain containing kinase 2)
- SEC61A2 (SEC61 translocon subunit alpha 2)
- TMCO1 (transmembrane and coiled-coil domains 1)
- CALM1 (calmodulin 1)
- CCR9 (C-C motif chemokine receptor 9)
- G3BP1 (G3BP stress granule assembly factor 1)
- DHRS12 (dehydrogenase/reductase 12)
- RBM6 (RNA binding motif protein 6)
- TM9SF2 (transmembrane 9 superfamily member 2)
- BMP10 (bone morphogenetic protein 10)
- C1orf35 (chromosome 1 open reading frame 35)
- AMPD1 (adenosine monophosphate deaminase 1)

Down-regulated or lower (25):
ADAMTS8, AK2, APEH, CEP76, CPD, CRK, CXCL2, DCAF11, DICER1, FLAD1, GNG5, HUNK, HUS1, IGFBP1, INPP5B, IPO7, KIAA0894, MAPK13, NPAS1, NPR2, NRP1, PRR5, TF, TFAP2A, TMEM258

Gene list: CPD001 MCF7 6H-chlortetracycline hydrochloride-10.0
